Set: LJP009 HCC515 24H-dabrafenib-10
Species: Homo sapiens
Database: Enrichr library LINCS L1000 Chem Pert
Set type: genes differentially expressed after treatment with a drug or compound
Resource: https://clue.io/

Up-regulated or higher (51):
AMOTL2, ARHGAP32, ASNS, BASP1, BAZ1A, BEX3, BLCAP, CAP2, CBS, CFD, CLNS1A, COL14A1, COL3A1, CXCL13, CXCL2, EAPP, EIF2S3, EPRS1, F13A1, H2AC6, HEPH, HSPD1, IGKC, IGKV1-5, JCHAIN,
LCN2, LTB, MCUR1, NAP1L3, PF4, PGGHG, PLA2G2A, PPBP, PRORP, PYCR1, RGS1, RGS2, RHOV, SERINC3, SHC1, SLC7A11, SOCS2, SORL1, SPRED2, SPTSSA, SRGN, STAB1, STK26, TPD52L1, TSKU,
WFDC2

Down-regulated or lower (56):
PLK1 ZIC1 NDRG1 GLUL PCLAF CYP27B1 ADAM28 FCGR1BP FABP7 CCNB2 BIRC5 EZH2 RPS5 TFF1 CD38 H4C3 CENPF SLC16A3 CDC25B CLEC2B SERPINA1 ASPM KYNU CAMK2N1 C3
AKR1B1 ALDH1A1 IGFBP5 CTSZ ZNF274 SCGB2A2 TOP2A HEY1 KRT23 FOXM1 PLIN2 FAM3C KIF18B NT5E CENPA INAVA VGLL4 SERPINA3 GPNMB CYBA TMEM45A ENO2 GPATCH8 YKT6 DBI
PEG3 KIF14 RAD51C IGFBP1 DLGAP5 KIF20A
